Organism: Homo sapiens
Source: Harmonizome dataset LINCS L1000 CMAP CRISPR Knockout Consensus Signatures
Set type: gene perturbation
Association: gene-gene associations by differential expression of gene A following perturbation of gene B
Measurement: gene expression by L1000 assay

Increased expression (250):
LTF, RPS4Y1, PUF60, SORL1, S100A8, CHI3L1, SLC4A4, FCER1A, ARID4A, ALOX5, ARHGEF12, PRF1, DHCR24, FGFR3, NIBAN1, DDX11, CST7, LYZ, TACSTD2, TARP, MEIS2, LRIG1, DCXR, TCN1, TRIB2,
ALOX5AP, DIRAS3, TLE4, SYNGR3, HBB, DNAJA3, PTPRZ1, MT1X, SPOCK2, NIPSNAP2, SERPINA1, H1-0, EIF1AY, WNT5A, AK4, GZMB, SLC25A11, TM9SF3, PPBP, KIF20A, PDZK1IP1, ID4, NRIP3, NCAPD3, SLC22A4,
NPY, RNF167, PSIP1, NKG7, RASGRP1, SLC4A1, GNLY, HBD, CD2, MNDA, CFI, IL2RG, OLR1, LST1, LCN2, CD247, S100A9, KLK8, SPCS3, DMD, PRKDC, AQP3, SCARA3, FXYD3, CELSR2,
ENO2, TAL1, CCNB2, CCNF, PTPRN2, MCM6, CDH6, SLC5A6, SRGN, MYBL1, KAZN, CCL5, SYNE2, ALDH5A1, NUCKS1, KRT1, IL7R, PTCH1, PPM1H, LAPTM5, CHI3L2, FBXO11, BBOX1, CNTN1, HOPX,
HAUS4, KLK6, MS4A3, GNAQ, PRPF4, CTSW, BIRC5, KLRB1, AKAP7, C7, IL2RB, TNFSF10, ACSF2, SORBS1, KDM5D, GYPC, P3H2, CDC42EP4, GPR65, XK, ABCC4, GLUD1, TEAD4, MSLN, SCNN1A,
FOXM1, SNCA, NES, PI3, CDK14, NMT2, APOBEC3B, IL18RAP, EPAS1, UNC13B, HSDL2, GAS1, LMNB1, PSRC1, MAOB, ACP3, TPM4, SLA, ANPEP, PSPH, RNF130, MT1M, GZMK, MT1H, GMPR,
GPX1, RTN1, S100A12, SELL, THYN1, SUB1, AGT, AMACR, PDZD2, NR2F2, CX3CL1, CSRP3, ITK, TRIM68, NRGN, CHRDL1, KLK10, GZMA, MT1HL1, MIA3, ZNF274, DENND2B, NKX3-1, CAMK2N1, PRIM1,
GATM, HSD11B1, CETN2, VIPR1, CRIP2, RNF187, PLGRKT, TNFSF13B, CD3E, IRF2, CPSF1, CYBB, C1R, ELANE, SRPRA, CORO1A, LEF1, TSNAX, SUCLG2, DLGAP5, NEK2, NEO1, CENPU, BIN1, MXRA7,
GREB1, CSF3R, EFEMP1, FECH, PRKCQ, STOM, AGTR1, PNMA2, ANXA3, RBM38, SLC1A3, SMC2, TMEM100, KIFAP3, DMTN, PEX6, KIF4A, PBX1, TMT1A, PITPNA, CD53, TSPAN7, CEP55, ITGB3, GABBR1,
RRM1, NEFH, OTULINL, GPM6B, MTHFD1, POLE2, NTAQ1, RAB20, RGS1, TCF21, CLEC5A, RCAN1, PIP4K2B, HMMR, MYBPC1, ASH2L, CCNA2, FCGR3B, EPB42, LYPD1, TRMT5, GLOD4, PRKCA, RLN1, ASRGL1

Decreased expression (249):
GAPDH, POLG2, ISG15, MAP7, IFIT1, XIC, SPINK1, TENT5A, USP7, STC1, MX1, HSPA1A, AKR1C3, SLC38A1, AKR1C2, TOX3, AKR1C1, IFI27, DKK1, IFI6, IFI44L, MIR22HG, PON3, HSD17B2, GULP1,
CTSK, AGR2, BEX4, COL15A1, COMP, TIMP3, PNN, LGALS4, MVP, CHGB, MYO1B, FGB, SWAP70, HEBP2, MX2, CCNG2, IFI44, HSPB8, OSR2, GADD45A, FNDC3B, GOLGA8A, F2RL1, OAS3, CXCL14,
CPE, H1-2, SLIT1, JMJD1C, POSTN, GUSBP3, MRPL18, FN1, GNAS, RASGRP3, MXRA5, UGT2B17, MFAP5, CBX1, LRPAP1, CXADR, CSTB, IL1B, KLF6, GCNT3, ID1, BRD2, PERP, RSRC2, CEL,
HMOX1, ODC1, BTG1, CHAC1, GREM1, MARCKS, ACKR3, ID3, MAGEA3, FABP4, PRSS23, TCP1, FAM13A, ENPP1, PEG10, FHL2, RBPJ, SPRED2, SPAG9, ADIRF, RSRP1, CD79B, DYNLL1, RGS5, HSPA2,
ISG20, ECM1, ETS2, NEAT1, EPB41L3, GSN, MCM2, ACTA2, H2BC12, PSMB1, PMAIP1, ENPP2, OAS1, DUSP1, STK26, EPS8, CXCL10, IFIH1, CES3, PSCA, APOD, DNMT3A, CLEC3B, NPC1, TPD52,
CDKN1A, TP53I3, CLEC2B, MYH11, CNIH4, SERF2, CGA, SH3BGRL3, PELI1, MYC, SNX11, LIMCH1, NUAK1, IFIT3, ROBO1, ZNF638, CEACAM6, CALCOCO2, ADGRF5, CHMP2A, SRSF10, TM4SF20, JAM3, IRAG2, ABCG1,
CDA, EFHD1, IGF2BP3, MLLT11, PTGIS, PCDH9, RGS16, DSP, ANGPT2, SEMA6A, MYO1E, EIF6, INA, TM4SF1, MECOM, EIF5, CASP10, TFPI2, FXR1, INHBA, GEM, AOPEP, WSB1, PDK4, EIF4E2,
C4BPB, PMP22, ZDHHC6, SETD5, ZBED5, KLF4, DNAJA1, ZNF331, TSC22D2, SGK1, IGF2R, RAB1A, SIX1, ZNF165, CPT1A, ZC3HAV1, HSBP1, ZC3H7A, OAS2, THBS2, FGA, SOX4, RAB9A, RFTN1, MFAP4,
TPP2, HSPB1, DDX3X, BEX1, SNHG14, TXN, PELO, NFKBIA, RRAGC, TMEM243, EMP1, TASOR2, PLEKHM1, NUPR1, ACTG2, SH3BP4, PHACTR2, KLHL24, KCNK1, CEACAM1, AKR1B10, LUM, IER5, PSMD12, TNFRSF10B,
MAN1A1, CALCA, HOXC6, VPS37B, DUSP10, SNAI2, MAB21L1, KCTD5, MUC2, RIGI, CHIC2, MYO6, COL9A3, ASPN, MGP, SULT1C2, CD55, GCH1, SQSTM1, HNRNPDL, MAGEA4, LPIN1, HSPE1, GNG11

Set: TLR1
toll-like receptor 1. The protein encoded by this gene is a member of the Toll-like receptor (TLR) family which plays a fundamental role in pathogen recognition and activation of innate immunity. TLRs are highly conserved from Drosophila to humans and share structural and functional similarities. They recognize pathogen-associated molecular patterns (PAMPs) that are expressed on infectious agents, and mediate the production of cytokines necessary for the development of effective immunity. The various TLRs exhibit different patterns of expression. This gene is ubiquitously expressed, and at higher levels than other TLR genes. Different length transcripts presumably resulting from use of alternative polyadenylation site, and/or from alternative splicing, have been noted for this gene. [provided by RefSeq, Jul 2008] (NCBI Entrez Gene Database, 7096)
Link: https://ncbi.nlm.nih.gov/gene/7096
